Screen: Increased/decreased drug resistance in HCT 116, navitoclax 750 nM
Species: Homo sapiens
Database: BioGRID ORCS
Description: Authors screened a particular molecular subtype of colorectal cancer for increased resistance (positive score FDR<0.2) or decreased resistance (negative score FDR<0.2) to the BCL2 suppressor navitoclax
Cells: HCT 116 (Colorectal Cancer Cell Line)
Setup: Drug Exposure, 12 Days, navitoclax 750 nM
Phenotype: response to chemicals
Library: TKO (Toronto Knockout) v1 (CRISPRn, knockout, Cas9)
Format: Pool, positive and negative selection
Genes scored: 17153
Analysis: MaGeCK
Hit criterion: Score.2 (FDR) < 0.2 OR Score.4 (FDR) < 0.2
Study: Zhan T (2020), PMID 33186476

Hits (2):
- RBM6 (RNA binding motif protein 6): MAGeCK neg score 2.04e-06
- BAX (BCL2 associated X, apoptosis regulator): MAGeCK neg score 0.199
